# OSR1

Organism: Homo sapiens
Source: Harmonizome dataset CM4AI KOLF21J CRISPRi Gene Perturbation Atlas
Set type: gene perturbation
Association: gene-gene perturbation associations by differential expression of gene A following perturbation of gene B
Measurement: gene expression by RNA-seq

odd-skipped related transciption factor 1.  (NCBI Entrez Gene Database, 130497)

Increased expression (260):
PCDHA2, PRICKLE4, TRIM10, TSGA13, PCDHB9, GLYAT, RIMBP2, MYBPC3, OR10A2, APLN, AIFM3, CD1B, SLC46A3, VTN, RAB44, SLC22A14, NTRK1, SIX2, RHOXF2B, COL20A1, CD6, SELPLG, UCN, SLC5A1, OLIG1,
GABRA6, ADAD2, ITIH6, BOLA2, ALDH8A1, BTBD16, PRSS21, CYP4B1, OR5A2, NPR3, ADAMTS18, WNK4, MYL4, ETV2, TMC8, MYOM2, C11orf87, POSTN, TRPV5, GNAT3, CELA1, DPPA3, OC90, NPIPA3, MISP,
MS4A12, PCDHA8, CIMIP2B, JAML, BNIP5, TENT5C, CPHXL2, NIBAN3, MISP3, UNC93A, ST6GALNAC1, LTB4R2, CAPN9, RTL5, CATSPERZ, GSTT4, EXOC1L, C4orf54, CIMAP1B, H2BK1, C17orf113, LOC124906010, CFAP97D2, IHO1, GARIN5B,
GARIN6, CXCL13, PLN, CSN1S1, UTS2, SBSN, CDKN2A, SLC12A3, C1QL4, PNLIPRP1, IL5, MEOX1, MAG, MAGEB4, ALG10B, C9, MMD2, KRT80, PKD2L1, MYEOV, TSPAN8, IMPG2, GATA2, GATA6, MLANA,
SDR16C5, PCDHGC5, C5orf52, CALML5, OR10R2, MKRN3, TDRD10, SLC11A1, GABRR2, EVPLL, LMOD3, P2RY13, LYL1, CHI3L1, ARR3, HSD17B13, GPR12, SCGB1A1, HCAR1, FCN3, MFSD6L, OR9Q1, BLID, ABCG8, APLNR,
NOG, CEBPE, RELN, C8G, CLEC1A, TYR, C11orf42, KCNA1, SMPD3, SYT5, BHLHA15, GOLGA8N, CFI, NLRP14, TRIM7, TCAP, BCL2L15, CTXN2, ITGB2, ITGB3, TH, COL9A2, ANKRD55, MORN5, MAGED4B,
TMEM31, GPR61, ITGAX, OR14A2, C10orf90, GPR179, DUOXA1, APOL1, SNTN, PTCRA, PADI6, PIK3R6, GPRC5D, GRAP2, GPRC5A, PPEF2, TGM3, GCM2, DEFB123, TRAF3IP3, GALNT5, FZD1, PLGLB1, PGM5, PLGLB2,
ADAM29, TNFSF12, SYPL2, PTGR3, MPZ, UGGT1, FAXDC2, ZNF280B, CALR, NAA40, ARRDC4, ZNF750, ANKRD27, TRIM6, SAMD15, TTLL13, GRM2, AKR1D1, GTF2A1L, FBP2, LTAP1, CORO6, CCM2, DGCR8, CCDC137,
AKAP13, ITSN2, PTBP1, ZNF569, SYBU, KCNK2, STIMATE, QTGAL, DRC1, CA14, PRDM5, POLE3, ZNF514, SYVN1, ANKRD13A, HNRNPA1L3, ZPR1, GMPR2, CBLN1, TXNDC12, RSL24D1, GOLGA8B, STK32A, NHLRC4, TMCO1,
ACBD4, CSDE1, EIF4G2, EIF2B2, MTX3, CCT6A, CDH20, EFHC2, PLPBP, MTRF1L, AGBL1, HSPB2, HHIPL1, SNX17, SCN8A, GK, GNS, ZNF100, BUD13, PPM1E, CFAP52, MEF2C, ZC2HC1A, RABL2B, ADGRL4,
TMEM115, GPKOW, PIGV, AGA, CNTNAP5, KIAA1143, GCC1, SCAF4, PTRHD1, B3GAT3

Decreased expression (121):
- PLK5 (polo like kinase 5 (inactive))
- ROM1 (retinal outer segment membrane protein 1)
- DDX4 (DEAD-box helicase 4)
- C6orf52 (chromosome 6 open reading frame 52)
- PTH2 (parathyroid hormone 2)
- LIPH (lipase H)
- DCAF12L2 (DDB1 and CUL4 associated factor 12 like 2)
- APOF (apolipoprotein F)
- DLK1 (delta like non-canonical Notch ligand 1)
- NPPA (natriuretic peptide A)
- EDN1 (endothelin 1)
- SERF1B (small EDRK-rich factor 1B)
- TMEM86A (transmembrane protein 86A)
- TRPM1 (transient receptor potential cation channel subfamily M member 1)
- PRG2 (proteoglycan 2, pro eosinophil major basic protein)
- IRX4 (iroquois homeobox 4)
- MCOLN3 (mucolipin TRP cation channel 3)
- NRG4 (neuregulin 4)
- ICAM4 (intercellular adhesion molecule 4 (Landsteiner-Wiener blood group))
- C2orf80 (chromosome 2 open reading frame 80)
- GUCY2F (guanylate cyclase 2F, retinal)
- BRINP3 (BMP/retinoic acid inducible neural specific 3)
- CPLX1 (complexin 1)
- CD80 (CD80 molecule)
- CCDC92 (coiled-coil domain containing 92)
- ESR1 (estrogen receptor 1)
- RHCE (Rh blood group CcEe antigens)
- KLK4 (kallikrein related peptidase 4)
- C20orf144 (chromosome 20 open reading frame 144)
- RHCG (Rh family C glycoprotein)
- ZNF383 (zinc finger protein 383)
- GFY (golgi associated olfactory signaling regulator)
- FAM209A (family with sequence similarity 209 member A)
- SMIM45 (small integral membrane protein 45)
- NPM2 (nucleophosmin/nucleoplasmin 2)
- PCDHGC3 (protocadherin gamma subfamily C, 3)
- SLC47A2 (solute carrier family 47 member 2)
- F2RL2 (coagulation factor II thrombin receptor like 2)
- SHC4 (SHC adaptor protein 4)
- PCDHA11 (protocadherin alpha 11)
- HPX (hemopexin)
- TERB1 (telomere repeat binding bouquet formation protein 1)
- SNORC (secondary ossification center associated regulator of chondrocyte maturation)
- PBK (PDZ binding kinase)
- MXD4 (MAX dimerization protein 4)
- TDRD5 (tudor domain containing 5)
- RPL35A (ribosomal protein L35a)
- MORN4 (MORN repeat containing 4)
- LYSET (lysosomal enzyme trafficking factor)
- TMEM256 (transmembrane protein 256)
- FADD (Fas associated via death domain)
- SNRPD2 (small nuclear ribonucleoprotein D2 polypeptide)
- PBX2 (PBX homeobox 2)
- HTR2B (5-hydroxytryptamine receptor 2B)
- RAB32 (RAB32, member RAS oncogene family)
- VMA22 (vacuolar ATPase assembly factor VMA22)
- CNN3 (calponin 3)
- FBXW7 (F-box and WD repeat domain containing 7)
- OAS3 (2'-5'-oligoadenylate synthetase 3)
- GP1BA (glycoprotein Ib platelet subunit alpha)
- PHYHIP (phytanoyl-CoA 2-hydroxylase interacting protein)
- LYPD1 (LY6/PLAUR domain containing 1)
- GLIPR1L1 (GLIPR1 like 1)
- USP7 (ubiquitin specific peptidase 7)
- PRKCD (protein kinase C delta)
- RBM4 (RNA binding motif protein 4)
- CDK18 (cyclin dependent kinase 18)
- CFAP251 (cilia and flagella associated protein 251)
- CTBP1 (C-terminal binding protein 1)
- CFAP210 (cilia and flagella associated protein 210)
- NCOR1 (nuclear receptor corepressor 1)
- GFUS (GDP-L-fucose synthase)
- MSH4 (mutS homolog 4)
- CKMT1A (creatine kinase, mitochondrial 1A)
- SLC29A2 (solute carrier family 29 member 2)
- COPG2 (coat protein complex I subunit gamma 2)
- CEP162 (centrosomal protein 162)
- HENMT1 (HEN methyltransferase 1)
- ZNF749 (zinc finger protein 749)
- CA3 (carbonic anhydrase 3)
- DKK2 (dickkopf Wnt signaling pathway inhibitor 2)
- SYTL3 (synaptotagmin like 3)
- CEP290 (centrosomal protein 290)
- CYB5R3 (cytochrome b5 reductase 3)
- ADCY2 (adenylate cyclase 2)
- PTPRB (protein tyrosine phosphatase receptor type B)
- RGPD6 (RANBP2 like and GRIP domain containing 6)
- GSG1 (germ cell associated 1)
- EPSTI1 (epithelial stromal interaction 1)
- DALRD3 (DALR anticodon binding domain containing 3)
- TSACC (TSSK6 activating cochaperone)
- C1orf216 (chromosome 1 open reading frame 216)
- DIO2 (iodothyronine deiodinase 2)
- ZNF675 (zinc finger protein 675)
- PAXIP1 (PAX interacting protein 1)
- ZNF189 (zinc finger protein 189)
- FSD2 (fibronectin type III and SPRY domain containing 2)
- ZCCHC9 (zinc finger CCHC-type containing 9)
- BRPF1 (bromodomain and PHD finger containing 1)
- RP2 (RP2 activator of ARL3 GTPase)
- CSF2RA (colony stimulating factor 2 receptor subunit alpha)
- RBFOX1 (RNA binding fox-1 homolog 1)
- L1TD1 (LINE1 type transposase domain containing 1)
- QKI (QKI, KH domain containing RNA binding)
- ANXA7 (annexin A7)
- BTF3 (basic transcription factor 3)
- MAN2B1 (mannosidase alpha class 2B member 1)
- TMEM39B (transmembrane protein 39B)
- RPF2 (ribosome production factor 2 homolog)
- PRR14 (proline rich 14)
- SCRN2 (secernin 2)
- CD44 (CD44 molecule (IN blood group))
- FAM13C (family with sequence similarity 13 member C)
- KCNE3 (potassium voltage-gated channel subfamily E regulatory subunit 3)
- PSMB7 (proteasome 20S subunit beta 7)
- RAN (RAN, member RAS oncogene family)
- FAM174B (family with sequence similarity 174 member B)
- POMGNT1 (protein O-linked mannose N-acetylglucosaminyltransferase 1 (beta 1,2-))
- TSPAN33 (tetraspanin 33)
- DMPK (DM1 protein kinase)
- ELF3 (E74 like ETS transcription factor 3)
